Organism: Homo sapiens
Source: Harmonizome dataset CMAP Signatures of Differentially Expressed Genes for Small Molecules
Set type: small molecule perturbation
Association: gene-small molecule associations by differential expression of gene following small molecule perturbation
Measurement: gene expression by microarray

Increased expression (96):
- TMEM53 (transmembrane protein 53)
- MARK4 (microtubule affinity regulating kinase 4)
- FLT1 (fms related receptor tyrosine kinase 1)
- EPHB2 (EPH receptor B2)
- H2AC14 (H2A clustered histone 14)
- UBOX5 (U-box domain containing 5)
- ATP10A (ATPase phospholipid transporting 10A (putative))
- ANXA2P3 (annexin A2 pseudogene 3)
- RNF126P1 (ring finger protein 126 pseudogene 1)
- FBXW7 (F-box and WD repeat domain containing 7)
- CYP2B7P (cytochrome P450 family 2 subfamily B member 7, pseudogene)
- SLC2A9 (solute carrier family 2 member 9)
- CYP1A1 (cytochrome P450 family 1 subfamily A member 1)
- ONECUT2 (one cut homeobox 2)
- ATP8B2 (ATPase phospholipid transporting 8B2)
- KLF12 (KLF transcription factor 12)
- SFTPB (surfactant protein B)
- CYP1B1 (cytochrome P450 family 1 subfamily B member 1)
- LDLRAP1 (low density lipoprotein receptor adaptor protein 1)
- FLJ11292
- KDM5C (lysine demethylase 5C)
- PRMT2IP (PRMT2 interacting protein)
- ACRV1 (acrosomal vesicle protein 1)
- MYCL (MYCL proto-oncogene, bHLH transcription factor)
- TSPAN9 (tetraspanin 9)
- ERN2 (endoplasmic reticulum to nucleus signaling 2)
- FSCN1 (fascin actin-bundling protein 1)
- NF1 (neurofibromin 1)
- CSPG5 (chondroitin sulfate proteoglycan 5)
- CD58 (CD58 molecule)
- PRKAB1 (protein kinase AMP-activated non-catalytic subunit beta 1)
- GALT (galactose-1-phosphate uridylyltransferase)
- RNF125 (ring finger protein 125)
- ZNF512B (zinc finger protein 512B)
- EPHA1 (EPH receptor A1)
- TAOK1 (TAO kinase 1)
- CDKL3 (cyclin dependent kinase like 3)
- CSNK1E (casein kinase 1 epsilon)
- ZNF783 (zinc finger protein 783)
- KRT6B (keratin 6B)
- CDH7 (cadherin 7)
- NUCB1 (nucleobindin 1)
- C2CD2L (C2CD2 like)
- IDH3G (isocitrate dehydrogenase (NAD(+)) 3 non-catalytic subunit gamma)
- CALCOCO1 (calcium binding and coiled-coil domain 1)
- SEL1L (SEL1L adaptor subunit of SYVN1 ubiquitin ligase)
- CCNO (cyclin O)
- TMPO (thymopoietin)
- RUSF1 (RUS family member 1)
- BAZ1B (bromodomain adjacent to zinc finger domain 1B)
- STARD3 (StAR related lipid transfer domain containing 3)
- MTCL2 (microtubule crosslinking factor 2)
- NGDN (neuroguidin)
- NPHS2 (NPHS2 stomatin family member, podocin)
- TENT5C (terminal nucleotidyltransferase 5C)
- CDKL1 (cyclin dependent kinase like 1)
- NPIPB15 (nuclear pore complex interacting protein family member B15)
- PHC3 (polyhomeotic homolog 3)
- MFN2 (mitofusin 2)
- DNAJA4 (DnaJ heat shock protein family (Hsp40) member A4)
- ARL3 (ARF like GTPase 3)
- ATAD5 (ATPase family AAA domain containing 5)
- STK4 (serine/threonine kinase 4)
- MED14 (mediator complex subunit 14)
- CACTIN (cactin, spliceosome C complex subunit)
- PDLIM7 (PDZ and LIM domain 7)
- ARHGAP35 (Rho GTPase activating protein 35)
- ATOSB (atos homolog B)
- SMURF1 (SMAD specific E3 ubiquitin protein ligase 1)
- KRT19P2 (keratin 19 pseudogene 2)
- HNRNPA3P1 (heterogeneous nuclear ribonucleoprotein A3 pseudogene 1)
- CBX4 (chromobox 4)
- MED16 (mediator complex subunit 16)
- KLHL22 (kelch like family member 22)
- SERTAD3 (SERTA domain containing 3)
- FGF6 (fibroblast growth factor 6)
- MED20 (mediator complex subunit 20)
- GBP1 (guanylate binding protein 1)
- KIFC3 (kinesin family member C3)
- TAB1 (TGF-beta activated kinase 1 (MAP3K7) binding protein 1)
- NID1 (nidogen 1)
- EFNB1 (ephrin B1)
- SH2D2A (SH2 domain containing 2A)
- CELSR2 (cadherin EGF LAG seven-pass G-type receptor 2)
- TRIM23 (tripartite motif containing 23)
- AKR7A3 (aldo-keto reductase family 7 member A3)
- CLCN2 (chloride voltage-gated channel 2)
- INO80B (INO80 complex subunit B)
- RAB11B (RAB11B, member RAS oncogene family)
- RAB4B (RAB4B, member RAS oncogene family)
- VEGFA (vascular endothelial growth factor A)
- PLIN2 (perilipin 2)
- KLK13 (kallikrein related peptidase 13)
- TAOK2 (TAO kinase 2)
- CPEB1 (cytoplasmic polyadenylation element binding protein 1)
- RAB17 (RAB17, member RAS oncogene family)

Decreased expression (99):
TMEM183A, STON1, ARHGAP10, ZCCHC2, HAUS3, GCA, NDE1, PLK2, RAB3A, RNF121, RPIA, ZNF358, CLGN, SLC35A5, USP8, TMOD3, ERH, ZNF180, COPS7B, H1-0, IFIT2, PEX26, SMIM8, FAM169A, SLC25A24,
BRIX1, EN2, WDR82, ZDHHC13, ERF, TPST2, CPOX, ASAP1-IT1, TFB2M, OPA3, TBC1D12, SH3BGR, FAM53B, C1S, ANKS1A, FOXD1, SNORA21, HAUS6, ZNF217, TMBIM1, RUSC2, MAD2L1, ABHD18, TMEM121, ATAD2B,
PTK6, BCL6, SCAF8, EMSY, KLF2, MKNK2, EPB41L2, BRAF, RPGR, RAB5B, PTX3, TAF15, PLEKHA1, SLC39A7, FAM114A2, NPM3, MICAL3, APH1A, CCN2, EYA4, BAX, STK16, ZNF552, FRAT1, PDSS2,
AP1S1, HMOX1, LMNB1, ZNF675, HIRA, ZW10, TXK, DIP2A, ETAA1, ZNF222, GUSBP3, SHROOM2, SPATA2L, SOAT1, GID4, MAGOH, ASNSD1, ANXA3, PAIP2B, ARHGEF28, GAB2, KIFC1, EHD3, MUC3B

Gene list: 6-bromoindirubin-3'-oxime-7106
